Talazoparib
Homo sapiens, Harmonizome dataset DeepCoverMOA Drug Mechanisms of Action

Link: https://pubchem.ncbi.nlm.nih.gov/compound/135565082
Set type: drug perturbation
Association: gene-small molecule associations by differential expression of gene following small molecule perturbation
Measurement: protein expression by mass spectrometry

High expression (99):
- TNKS2 (tankyrase 2)
- BLZF1 (basic leucine zipper nuclear factor 1)
- TNKS (tankyrase)
- AMOTL1 (angiomotin like 1)
- AMOT (angiomotin)
- AMOTL2 (angiomotin like 2)
- RNF146 (ring finger protein 146)
- PHLDA3 (pleckstrin homology like domain family A member 3)
- ZFTA (zinc finger translocation associated)
- TROAP (trophinin associated protein)
- SMTN (smoothelin)
- LAMA3 (laminin subunit alpha 3)
- DENND5A (DENN domain containing 5A)
- RRM2 (ribonucleotide reductase regulatory subunit M2)
- E2F7 (E2F transcription factor 7)
- TP53I3 (tumor protein p53 inducible protein 3)
- CASC3 (CASC3 exon junction complex subunit)
- TP53 (tumor protein p53)
- GMNN (geminin DNA replication inhibitor)
- TP73 (tumor protein p73)
- PARP3 (poly(ADP-ribose) polymerase family member 3)
- DDB2 (damage specific DNA binding protein 2)
- PCLAF (PCNA clamp associated factor)
- ANLN (anillin, actin binding protein)
- CDCA5 (cell division cycle associated 5)
- SH3BP5 (SH3 domain binding protein 5)
- CCNA1 (cyclin A1)
- GALNT5 (polypeptide N-acetylgalactosaminyltransferase 5)
- CKAP2 (cytoskeleton associated protein 2)
- CCNA2 (cyclin A2)
- AKAP6 (A-kinase anchoring protein 6)
- FAS (Fas cell surface death receptor)
- GDF15 (growth differentiation factor 15)
- SEMA3F (semaphorin 3F)
- PIMREG (PICALM interacting mitotic regulator)
- CDKN1A (cyclin dependent kinase inhibitor 1A)
- TK1 (thymidine kinase 1)
- SGO1 (shugoshin 1)
- NUSAP1 (nucleolar and spindle associated protein 1)
- SLC26A11 (solute carrier family 26 member 11)
- TPX2 (TPX2 microtubule nucleation factor)
- SASS6 (SAS-6 centriolar assembly protein)
- LMOD1 (leiomodin 1)
- PRC1 (protein regulator of cytokinesis 1)
- SYN2 (synapsin II)
- CCNE1 (cyclin E1)
- PPM1D (protein phosphatase, Mg2+/Mn2+ dependent 1D)
- NGFR (nerve growth factor receptor)
- GTSE1 (G2 and S-phase expressed 1)
- SERPINB5 (serpin family B member 5)
- KIFC1 (kinesin family member C1)
- CCNE2 (cyclin E2)
- TACC3 (transforming acidic coiled-coil containing protein 3)
- RRM2B (ribonucleotide reductase regulatory TP53 inducible subunit M2B)
- FDXR (ferredoxin reductase)
- KSR2 (kinase suppressor of ras 2)
- MDM2 (MDM2 proto-oncogene)
- DONSON (DNA replication fork stabilization factor DONSON)
- KMT2B (lysine methyltransferase 2B)
- LZTS1 (leucine zipper tumor suppressor 1)
- INCENP (inner centromere protein)
- BLM (BLM RecQ like helicase)
- POLH (DNA polymerase eta)
- HAPLN3 (hyaluronan and proteoglycan link protein 3)
- SGO2 (shugoshin 2)
- ADAMTS7 (ADAM metallopeptidase with thrombospondin type 1 motif 7)
- CCNB1 (cyclin B1)
- CDCA3 (cell division cycle associated 3)
- CKAP2L (cytoskeleton associated protein 2L)
- TNFSF9 (TNF superfamily member 9)
- MYBL1 (MYB proto-oncogene like 1)
- MYLK (myosin light chain kinase)
- RAD54L (RAD54 like)
- SKP2 (S-phase kinase associated protein 2)
- AURKB (aurora kinase B)
- FOXM1 (forkhead box M1)
- SHCBP1 (SHC binding and spindle associated 1)
- RAD51 (RAD51 recombinase)
- KIF11 (kinesin family member 11)
- CLSPN (claspin)
- DGKA (diacylglycerol kinase alpha)
- RINL (Ras and Rab interactor like)
- RIBC2 (RIB43A domain with coiled-coils 2)
- TLR3 (toll like receptor 3)
- ATAD2 (ATPase family AAA domain containing 2)
- PTPRU (protein tyrosine phosphatase receptor type U)
- MAP3K12 (mitogen-activated protein kinase kinase kinase 12)
- TOP2A (DNA topoisomerase II alpha)
- TACSTD2 (tumor associated calcium signal transducer 2)
- NR1D2 (nuclear receptor subfamily 1 group D member 2)
- CENPF (centromere protein F)
- SAT2 (spermidine/spermine N1-acetyltransferase family member 2)
- ASF1B (anti-silencing function 1B histone chaperone)
- KIF18A (kinesin family member 18A)
- CES2 (carboxylesterase 2)
- EPS8L2 (EPS8 signaling adaptor L2)
- KIF18B (kinesin family member 18B)
- AURKA (aurora kinase A)
- CENPP (centromere protein P)

Low expression (100):
NABP1 CDT1 STC2 CHAC1 H1-2 KMT5A FGB ZNF417 ORC1 G2E3 TNFRSF12A MID1IP1 PRDM4 VIM ZNF485 SLC38A2 ZNF34 H1-5 CCDC170 ALDH1L2 SMARCAL1 H1-6 ACTN4 ABCB4 PSRC1
IFRD1 ZSCAN31 ODC1 ZNF587B SMAD3 AZIN1 TMEM106C EGR1 SLC7A11 PIP ZNF33A MCTS2 IKZF5 H1-10 POLR2M ZNF12 NKAPD1 DCDC1 FZR1 PAH REV1 EREG SHC4 SLC6A9 CDKN3
RNF115 FDXACB1 PHF19 NEO1 H1-4 USP22 CRPPA ARL4A N4BP2L2 CNTROB TNFRSF21 SHANK3 H1-3 MDC1 ZNF627 NOL3 H3C15 JPT1 SQSTM1 H2AC25 GABPB2 RNF6 MARK2 SREBF1 MARVELD3
NOP53 NDST2 SOX12 RASSF1 SUN2 NECTIN3 PPP1R15B ATMIN SEMA3A ANKRD10 SET ZNF460 USP53 GPSM2 HMGCR JRKL SLC19A2 H2BC26 UPP1 SLC5A6 ERMARD AJUBA JADE1 KLF10 ANKRD36
